BRD-K43913647_6-methoxy-2,3,4,9-tetrahydro-1H-pyrido[3,4-b]indol-1-one KLK-1_MCF7_24.0_h_10.0_um
Homo sapiens, Harmonizome dataset LINCS L1000 CMAP Signatures of Differentially Expressed Genes for Small Molecules

Set type: small molecule perturbation
Association: gene-small molecule associations by differential expression of gene following small molecule perturbation
Measurement: gene expression by L1000 assay

Increased expression (39):
SOX9, RRS1, FABP5, SFN, NRIP1, PDLIM1, TIPARP, ZBTB20, VPS28, GPX1, BTN3A2, ZFP36L2, AKR7A2, PHYH, RPS4Y1, KLF6, SLC39A4, MYC, DDIT4, PYGL, FADS1, RARRES1, ZNF91, MAP1B, PLTP,
GAA, HMGCS1, RABAC1, ANXA6, FADS2, 1060P11.3, RCN1, ELK3, LARS1, VIM, GSDME, SORD, PGLS, DUSP4

Decreased expression (28):
- CA2 (carbonic anhydrase 2)
- CDK1 (cyclin dependent kinase 1)
- CHI3L1 (chitinase 3 like 1)
- CLEC2B (C-type lectin domain family 2 member B)
- COL3A1 (collagen type III alpha 1 chain)
- COXFA4L2 (cytochrome c oxidase hypoxia associated subunit FA4L2)
- DLK1 (delta like non-canonical Notch ligand 1)
- DMD (dystrophin)
- EGR2 (early growth response 2)
- FGF13 (fibroblast growth factor 13)
- FGFR3 (fibroblast growth factor receptor 3)
- FOLR1 (folate receptor alpha)
- GTF2A2 (general transcription factor IIA subunit 2)
- HLA-DQA1 (major histocompatibility complex, class II, DQ alpha 1)
- HLA-DQB1 (major histocompatibility complex, class II, DQ beta 1)
- IGL (immunoglobulin lambda locus)
- IGLV3-19 (immunoglobulin lambda variable 3-19)
- JCHAIN (joining chain of multimeric IgA and IgM)
- MAOA (monoamine oxidase A)
- MUC1 (mucin 1, cell surface associated)
- MYOF (myoferlin)
- PLOD2 (procollagen-lysine,2-oxoglutarate 5-dioxygenase 2)
- POSTN (periostin)
- SERPINA1 (serpin family A member 1)
- SFTPB (surfactant protein B)
- SGK1 (serum/glucocorticoid regulated kinase 1)
- TPD52L1 (TPD52 like 1)
- XBP1 (X-box binding protein 1)
